# trifluoperazine-421

Organism: Homo sapiens
Source: Harmonizome dataset CMAP Signatures of Differentially Expressed Genes for Small Molecules
Set type: small molecule perturbation
Association: gene-small molecule associations by differential expression of gene following small molecule perturbation
Measurement: gene expression by microarray

Increased expression (99):
- SCD (stearoyl-CoA desaturase)
- FAM153A (family with sequence similarity 153 member A)
- DDIT4 (DNA damage inducible transcript 4)
- E2F1 (E2F transcription factor 1)
- TMPRSS5 (transmembrane serine protease 5)
- PIK3CA (phosphatidylinositol-4,5-bisphosphate 3-kinase catalytic subunit alpha)
- PNRC1 (proline rich nuclear receptor coactivator 1)
- MYO6 (myosin VI)
- SOS2 (SOS Ras/Rho guanine nucleotide exchange factor 2)
- FKBP8 (FKBP prolyl isomerase 8)
- MBD1 (methyl-CpG binding domain protein 1)
- HMGCS1 (3-hydroxy-3-methylglutaryl-CoA synthase 1)
- JAKMIP2 (janus kinase and microtubule interacting protein 2)
- UBQLN4 (ubiquilin 4)
- TRAFD1 (TRAF-type zinc finger domain containing 1)
- HBP1 (HMG-box transcription factor 1)
- CD46 (CD46 molecule)
- COG5 (component of oligomeric golgi complex 5)
- SYNRG (synergin gamma)
- INO80B (INO80 complex subunit B)
- WASF1 (WASP family member 1)
- AQP3 (aquaporin 3 (Gill blood group))
- NEMP1 (nuclear envelope integral membrane protein 1)
- BIK (BCL2 interacting killer)
- NPEPL1 (aminopeptidase like 1)
- HTR4 (5-hydroxytryptamine receptor 4)
- ETV1 (ETS variant transcription factor 1)
- TAF12 (TATA-box binding protein associated factor 12)
- STAG2 (STAG2 cohesin complex component)
- IL6ST (interleukin 6 cytokine family signal transducer)
- PPM1B (protein phosphatase, Mg2+/Mn2+ dependent 1B)
- PKN2 (protein kinase N2)
- MOSPD2 (motile sperm domain containing 2)
- PSG9 (pregnancy specific beta-1-glycoprotein 9)
- ZNF638 (zinc finger protein 638)
- DXO (decapping exoribonuclease)
- CDK8 (cyclin dependent kinase 8)
- ARID4A (AT-rich interaction domain 4A)
- NOTCH3 (notch receptor 3)
- A4GNT (alpha-1,4-N-acetylglucosaminyltransferase)
- PAQR6 (progestin and adipoQ receptor family member 6)
- SULT1B1 (sulfotransferase family 1B member 1)
- ASCL3 (achaete-scute family bHLH transcription factor 3)
- SPTLC2 (serine palmitoyltransferase long chain base subunit 2)
- HLA-G (major histocompatibility complex, class I, G)
- MLX (MAX dimerization protein MLX)
- LMTK1 (lemur tail kinase 1)
- MPPE1 (metallophosphoesterase 1)
- TAOK2 (TAO kinase 2)
- LPIN1 (lipin 1)
- CRAT (carnitine O-acetyltransferase)
- KDM6B (lysine demethylase 6B)
- ACOT11 (acyl-CoA thioesterase 11)
- UBE4B (ubiquitination factor E4B)
- TGM5 (transglutaminase 5)
- ATF6 (activating transcription factor 6)
- APOC1 (apolipoprotein C1)
- CD44 (CD44 molecule (IN blood group))
- MPPED1 (metallophosphoesterase domain containing 1)
- E2F5 (E2F transcription factor 5)
- MVK (mevalonate kinase)
- INSIG1 (insulin induced gene 1)
- RBL2 (RB transcriptional corepressor like 2)
- CRMP1 (collapsin response mediator protein 1)
- MAOA (monoamine oxidase A)
- SYT2 (synaptotagmin 2)
- SH3PXD2A (SH3 and PX domains 2A)
- LDLR (low density lipoprotein receptor)
- MAP2K4 (mitogen-activated protein kinase kinase 4)
- GRPR (gastrin releasing peptide receptor)
- BHLHE40 (basic helix-loop-helix family member e40)
- SAA4 (serum amyloid A4, constitutive)
- EGR3 (early growth response 3)
- DSCAM (DS cell adhesion molecule)
- CENPI (centromere protein I)
- CAPN9 (calpain 9)
- GON4L (gon-4 like)
- SC5D (sterol-C5-desaturase)
- CYP51A1 (cytochrome P450 family 51 subfamily A member 1)
- VRK3 (VRK serine/threonine kinase 3)
- ADRA1A (adrenoceptor alpha 1A)
- WDR48 (WD repeat domain 48)
- IDI1 (isopentenyl-diphosphate delta isomerase 1)
- SLC20A2 (solute carrier family 20 member 2)
- VAC14 (VAC14 component of PIKFYVE complex)
- MOB3B (MOB kinase activator 3B)
- KLHL24 (kelch like family member 24)
- ABHD2 (abhydrolase domain containing 2, acylglycerol lipase)
- FOLR1 (folate receptor alpha)
- ITIH2 (inter-alpha-trypsin inhibitor heavy chain 2)
- NPRL2 (NPR2 like, GATOR1 complex subunit)
- AHCYL2 (adenosylhomocysteinase like 2)
- LPP (LIM domain containing preferred translocation partner in lipoma)
- PLCXD1 (phosphatidylinositol specific phospholipase C X domain containing 1)
- ATRN (attractin)
- CCNG2 (cyclin G2)
- MSMO1 (methylsterol monooxygenase 1)
- UBL3 (ubiquitin like 3)
- YIPF2 (Yip1 domain family member 2)

Decreased expression (99):
ACBD4, ACSL5, AEN, ANO10, AP5S1, AQP8, ARL6IP1, ARVCF, ASCC1, ASIC4, BAHD1, BICRA, C1orf159, C2CD2, CCNJL, CCZ1, CEACAM4, CES3, CHAF1B, CIAO3, CLEC1A, CNGB3, CPB1, CSN2, CTNNBIP1,
CUZD1, CYP27B1, DUSP22, E2F8, EYA2, FAM76A, FANCF, FGF6, FOXRED2, FSD1, GABRR2, GDF3, GDF9, GMEB1, GTF2H3, GUCA2A, H2AC13, HOXC4, HSPB7, IFNA14, IL15RA, IL17RA, JAM2, JOSD1, KCNK15,
KRT32, LCP1, LIAS, LIN7B, LINC01558, LRRC37A3, LSM14B, LY6G6D, MAST3, MED23, MED9, MEGF6, METTL2B, MRPS2, MYO1F, NEIL3, NLRX1, NRGN, PARD6A, PAX1, PC, PCSK7, PMP22, PSTPIP2, PTPN6,
RAMP3, RBP1, RHPN1-AS1, RPS6KA4, SCNM1, SELL, SERPINB8, SLC30A1, SOD3, STAT4, STIMATE, TEDC2, TNS2, TOE1, TRAF5, TRAPPC12, TRMT13, TRPV1, TVP23B, VAX2, VPS39, VWA1, ZNF354A, ZNHIT2
